Set: CPC001 HCC515 6H-imd 0354-10.0
Species: Homo sapiens
Database: Enrichr library LINCS L1000 Chem Pert
Set type: genes differentially expressed after treatment with a drug or compound
Resource: https://clue.io/

Up-regulated or higher (70):
ACTB, APOBEC3A, APOBEC3B, APOE, AQP1, ARHGAP25, ARHGAP28, ARHGEF18, ARID5B, ASAP2, ASRGL1, ATP1A1, ATP6V1C1, ATXN10, BCR, C5, CAPG, CBFA2T2, CCKAR, CCL25, CCR6, CCR9, CD244, CD81, CDADC1,
CDH3, CDK4, CEP83, CLDN7, CLEC4A, COL1A1, COPS7A, COPS7B, COPS8, CRABP2, CRBN, CREB1, CROCCP3, CST8, CTBP1, CYP1A2, DHRS7, DNMT3L, DOCK6, DSG2, EHD1, EIF4E, EMC7, ENDOU, FBXL12,
FN1, GABRA6, GINS2, GNAS, HCG4, IGHM, IVNS1ABP, MINDY2, MYG1, MYO10, PHKB, PTK2B, RAP1GAP, RBM15B, RIPOR1, SOX4, SYK, TMEM109, UBQLN2, ZNF132

Down-regulated or lower (47):
- ACOX1 (acyl-CoA oxidase 1)
- ADRA1A (adrenoceptor alpha 1A)
- AGPAT1 (1-acylglycerol-3-phosphate O-acyltransferase 1)
- AHCYL2 (adenosylhomocysteinase like 2)
- ANGEL2 (angel homolog 2)
- AP1S1 (adaptor related protein complex 1 subunit sigma 1)
- APMAP (adipocyte plasma membrane associated protein)
- APRT (adenine phosphoribosyltransferase)
- AURKA (aurora kinase A)
- BCAT1 (branched chain amino acid transaminase 1)
- BCL7A (BAF chromatin remodeling complex subunit BCL7A)
- DCAF8 (DDB1 and CUL4 associated factor 8)
- DKFZP434A062 (uncharacterized LOC26102)
- DLGAP1 (DLG associated protein 1)
- DNAH6 (dynein axonemal heavy chain 6)
- DNASE1L1 (deoxyribonuclease 1 like 1)
- EED (embryonic ectoderm development)
- EPHA3 (EPH receptor A3)
- FZR1 (fizzy and cell division cycle 20 related 1)
- GAS2 (growth arrest specific 2)
- GM2A (ganglioside GM2 activator)
- GPRASP3 (G protein-coupled receptor associated sorting protein family member 3)
- H2BC8 (H2B clustered histone 8)
- IL16 (interleukin 16)
- ITCH (itchy E3 ubiquitin protein ligase)
- KPNA6 (karyopherin subunit alpha 6)
- LOC100508797
- MELK (maternal embryonic leucine zipper kinase)
- NR4A3 (nuclear receptor subfamily 4 group A member 3)
- OR7C1 (olfactory receptor family 7 subfamily C member 1)
- OXA1L (OXA1L mitochondrial inner membrane insertase)
- PPP1R17 (protein phosphatase 1 regulatory subunit 17)
- PPWD1 (peptidylprolyl isomerase domain and WD repeat containing 1)
- PRPF18 (pre-mRNA processing factor 18)
- PTPRC (protein tyrosine phosphatase receptor type C)
- RGS10 (regulator of G protein signaling 10)
- RRN3 (RNA polymerase I transcription factor RRN3)
- SMYD3 (SET and MYND domain containing 3)
- SNTB2 (syntrophin beta 2)
- VIPAS39 (VPS33B interacting protein, apical-basolateral polarity regulator, spe-39 homolog)
- ZNF783 (zinc finger protein 783)
- ZNF79 (zinc finger protein 79)
- ZNF821 (zinc finger protein 821)
- ZNF83 (zinc finger protein 83)
- ZNF862 (zinc finger protein 862)
- ZNHIT2 (zinc finger HIT-type containing 2)
- ZNHIT6 (zinc finger HIT-type containing 6)
